Set: Belumosudil (mesylate)_HEC-1-A
Species: Homo sapiens
Database: Harmonizome dataset Tahoe Therapeutics Tahoe 100M Perturbation Atlas
Description: Belumosudil (mesylate) perturbation in HEC-1-A cell line (Tahoe Therapeutics)
Set type: drug perturbation
Association: gene-drug perturbation associations by differential expression of gene following drug perturbation
Measurement: gene expression by RNA-seq

Increased expression (100):
- IMMP2L (inner mitochondrial membrane peptidase subunit 2)
- DCBLD2 (discoidin, CUB and LCCL domain containing 2)
- MYH9 (myosin heavy chain 9)
- RAD51B (RAD51 paralog B)
- TBC1D5 (TBC1 domain family member 5)
- SMAD3 (SMAD family member 3)
- SVIL (supervillin)
- ITGB8 (integrin subunit beta 8)
- SSH2 (slingshot protein phosphatase 2)
- MACROD2 (mono-ADP ribosylhydrolase 2)
- SMYD3 (SET and MYND domain containing 3)
- EEF1A1 (eukaryotic translation elongation factor 1 alpha 1)
- TBL1XR1 (TBL1X/Y related 1)
- LUC7L3 (LUC7 like 3 pre-mRNA splicing factor)
- VMP1 (vacuole membrane protein 1)
- AXL (AXL receptor tyrosine kinase)
- PLS3 (plastin 3)
- GNAQ (G protein subunit alpha q)
- ZNF148 (zinc finger protein 148)
- PCBP2 (poly(rC) binding protein 2)
- PRELID2 (PRELI domain containing 2)
- ADAM9 (ADAM metallopeptidase domain 9)
- TRIO (trio Rho guanine nucleotide exchange factor)
- OSBPL10 (oxysterol binding protein like 10)
- RPL4 (ribosomal protein L4)
- PTK2 (protein tyrosine kinase 2)
- MACC1 (MET transcriptional regulator MACC1)
- ZBTB20 (zinc finger and BTB domain containing 20)
- RNF145 (ring finger protein 145)
- LRBA (LPS responsive beige-like anchor protein)
- SNX9 (sorting nexin 9)
- TRA2B (transformer 2 beta homolog)
- SREK1 (splicing regulatory glutamic acid and lysine rich protein 1)
- P4HA1 (prolyl 4-hydroxylase subunit alpha 1)
- MAML2 (mastermind like transcriptional coactivator 2)
- BICC1 (BicC family RNA binding protein 1)
- SEPTIN9 (septin 9)
- SYNE2 (spectrin repeat containing nuclear envelope protein 2)
- RPL3 (ribosomal protein L3)
- ARID1B (AT-rich interaction domain 1B)
- DSCAML1 (DS cell adhesion molecule like 1)
- PTBP3 (polypyrimidine tract binding protein 3)
- POTEF (POTE ankyrin domain family member F)
- PPP1R13L (protein phosphatase 1 regulatory subunit 13 like)
- PNN (pinin, desmosome associated protein)
- DIAPH1 (diaphanous related formin 1)
- PSD3 (pleckstrin and Sec7 domain containing 3)
- FAF1 (Fas associated factor 1)
- SRRM2 (serine/arginine repetitive matrix 2)
- ECT2 (epithelial cell transforming 2)
- ZNF644 (zinc finger protein 644)
- WAC (WW domain containing adaptor with coiled-coil)
- ANXA11 (annexin A11)
- ANKRD28 (ankyrin repeat domain 28)
- ZNF638 (zinc finger protein 638)
- ATP13A3 (ATPase 13A3)
- ANKRD36 (ankyrin repeat domain 36)
- RUNX1 (RUNX family transcription factor 1)
- TPM3 (tropomyosin 3)
- PHC3 (polyhomeotic homolog 3)
- HIVEP2 (HIVEP zinc finger 2)
- PDGFC (platelet derived growth factor C)
- DARS1 (aspartyl-tRNA synthetase 1)
- ARHGEF12 (Rho guanine nucleotide exchange factor 12)
- PHIP (PHIP subunit of CUL4-Ring ligase complex)
- PARD3 (par-3 family cell polarity regulator)
- PARD3B (par-3 family cell polarity regulator beta)
- BICD1 (BICD cargo adaptor 1)
- PLEKHA1 (pleckstrin homology domain containing A1)
- FAM168B (family with sequence similarity 168 member B)
- KAZN (kazrin, periplakin interacting protein)
- PICALM (phosphatidylinositol binding clathrin assembly protein)
- RPL21 (ribosomal protein L21)
- UGCG (UDP-glucose ceramide glucosyltransferase)
- FOSL1 (FOS like 1, AP-1 transcription factor subunit)
- TMCC1 (transmembrane and coiled-coil domain family 1)
- NRIP1 (nuclear receptor interacting protein 1)
- PIAS1 (protein inhibitor of activated STAT 1)
- BMPR2 (bone morphogenetic protein receptor type 2)
- EEF2 (eukaryotic translation elongation factor 2)
- IGF2BP2 (insulin like growth factor 2 mRNA binding protein 2)
- MSI2 (musashi RNA binding protein 2)
- ARID4B (AT-rich interaction domain 4B)
- HELLS (helicase, lymphoid specific)
- RCOR3 (REST corepressor 3)
- AGRN (agrin)
- MATR3 (matrin 3)
- ITPR3 (inositol 1,4,5-trisphosphate receptor type 3)
- EIF4B (eukaryotic translation initiation factor 4B)
- ACTR3 (actin related protein 3)
- NOTCH2 (notch receptor 2)
- CCDC50 (coiled-coil domain containing 50)
- HELZ (helicase with zinc finger)
- HNRNPM (heterogeneous nuclear ribonucleoprotein M)
- TNIP1 (TNFAIP3 interacting protein 1)
- PRRC2C (proline rich coiled-coil 2C)
- ESYT2 (extended synaptotagmin 2)
- TNRC6A (trinucleotide repeat containing adaptor 6A)
- ZNF292 (zinc finger protein 292)
- LMNB1 (lamin B1)

Decreased expression (100):
HSPA5, HSP90B1, GAPDH, TPT1, HSP90AA1, TPM4, ACTG1, LAMB3, FTL, CANX, ASPH, ANXA2, PTMA, KRT7, CCND1, RPS8, HMGA1, AHNAK, MT2A, LDHA, EIF1, TMSB4X, PDIA5, S100A10, TTC3,
CALR, GFPT1, LRRFIP1, LMAN1, RPLP0, SH3KBP1, IARS1, TMSB10, RPL12, RPL35A, RPL34, NDRG1, GOLGA4, RACK1, IER3, SEC24D, INTS6, HDLBP, ANKHD1, ARPC2, VDAC1, RPS24, ALCAM, FLNB, HSPD1,
ARL6IP1, KRT18, CAPN2, IGFBP3, GOLGB1, VCAN, RPL7A, DSG2, GARS1, COPB1, RTN3, SQSTM1, PDIA3, MTDH, MKI67, PDIA4, SEC31A, HNRNPA2B1, ARF1, KRT19, GNB1, DNAJC3, CLDN1, UPP1, MYL12A,
CALM1, LARP1B, CALM2, BZW1, HMGB1, MORF4L2, RPL9, RPS6, HM13, SPDYA, AP2B1, SEPTIN7, RSL1D1, ITGA3, HERPUD1, NUFIP2, SCFD1, RRBP1, SRP72, MANF, EGFR, LAMC2, WDR45B, P4HB, COPB2
